# BRD-A58767537_afatinib_BT20_3_h_0.04_um

Organism: Homo sapiens
Source: Harmonizome dataset LINCS L1000 CMAP Signatures of Differentially Expressed Genes for Small Molecules
Set type: small molecule perturbation
Association: gene-small molecule associations by differential expression of gene following small molecule perturbation
Measurement: gene expression by L1000 assay

Increased expression (19):
1060P11.3, BAMBI, CHI3L1, COLEC12, DLK1, FBXO21, GPNMB, HBB, IGFBP2, LAPTM4B, LGALS3BP, MAN1A1, PRKCI, PTGIS, SCML1, SLC38A1, SPP1, STOM, XIST

Decreased expression (20):
RPS4Y1, DUSP4, APOLD1, KDM5D, PMM2, TCN1, CRYAB, CXCL8, TACSTD2, SLC1A1, S100A4, GATA3, ACSL1, PLK2, HBEGF, PHLDA2, EIF1AY, UAP1, DDX3Y, EGR2
